Organism: Homo sapiens
Source: Enrichr library LINCS L1000 Chem Pert
Set type: genes differentially expressed after treatment with a drug or compound
Resource: https://clue.io/

Up-regulated or higher (60):
ATP8B2 ODR4 NCR1 RB1 KCNJ12 CUL9 AKT1 LHCGR FTSJ1 FZD2 COPS8 DEFB1 APEH ACKR4 BMP8A ITGA5 CYP4B1 CUL5 OTOF SLC11A2 APOC1 COX7A2 CD81 GRK6 LOC440434
MLNR CYP2R1 TJAP1 CEP104 MBNL1 CPNE3 INTS9 MAP3K7 KPNB1 REEP4 ANKRD12 CMPK1 PTPRA POU3F2 CDKN2D ESR1 P4HA2 GNAI3 RBM48 ATG3 ZNF365 CBLL1 CHRD EP300 ITGA6
AKAP13 RPL28 BABAM2 CAPNS1 CREBBP GAP43 DNAH3 GLRX ASB4 RETREG2

Down-regulated or lower (103):
- AASS (aminoadipate-semialdehyde synthase)
- ABCC8 (ATP binding cassette subfamily C member 8)
- ACRV1 (acrosomal vesicle protein 1)
- ACTG1 (actin gamma 1)
- ADAMTS7 (ADAM metallopeptidase with thrombospondin type 1 motif 7)
- ADAR (adenosine deaminase RNA specific)
- ADRB1 (adrenoceptor beta 1)
- AKR1B1 (aldo-keto reductase family 1 member B)
- ALX3 (ALX homeobox 3)
- APBB2 (amyloid beta precursor protein binding family B member 2)
- APC2 (APC regulator of Wnt signaling pathway 2)
- AQP1 (aquaporin 1 (Colton blood group))
- ARF1 (ARF GTPase 1)
- ARHGAP15 (Rho GTPase activating protein 15)
- ARL4A (ARF like GTPase 4A)
- ARL6IP1 (ARL6 interacting reticulophagy regulator 1)
- ATP11A (ATPase phospholipid transporting 11A)
- ATP2C1 (ATPase secretory pathway Ca2+ transporting 1)
- BAHCC1 (BAH domain and coiled-coil containing 1)
- BCL10 (BCL10 immune signaling adaptor)
- BCR (BCR activator of RhoGEF and GTPase)
- BHMT2 (betaine--homocysteine S-methyltransferase 2)
- CA4 (carbonic anhydrase 4)
- CA5BP1 (carbonic anhydrase 5B pseudogene 1)
- CALU (calumenin)
- CAMK2A (calcium/calmodulin dependent protein kinase II alpha)
- CARD10 (caspase recruitment domain family member 10)
- CARMIL1 (capping protein regulator and myosin 1 linker 1)
- CASP2 (caspase 2)
- CASQ1 (calsequestrin 1)
- CCL5 (C-C motif chemokine ligand 5)
- CCPG1 (cell cycle progression 1)
- CCR9 (C-C motif chemokine receptor 9)
- CDC40 (cell division cycle 40)
- CDKN2A (cyclin dependent kinase inhibitor 2A)
- CDT1 (chromatin licensing and DNA replication factor 1)
- CENPS (centromere protein S)
- CEP83 (centrosomal protein 83)
- CFLAR (CASP8 and FADD like apoptosis regulator)
- CHMP6 (charged multivesicular body protein 6)
- CHN2 (chimerin 2)
- CHRNG (cholinergic receptor nicotinic gamma subunit)
- COL11A2 (collagen type XI alpha 2 chain)
- CPNE6 (copine 6)
- CROCCP2 (CROCC pseudogene 2)
- CTBP2 (C-terminal binding protein 2)
- DCAF8 (DDB1 and CUL4 associated factor 8)
- DERA (deoxyribose-phosphate aldolase)
- DHRS2 (dehydrogenase/reductase 2)
- DLEC1 (DLEC1 cilia and flagella associated protein)
- DMAC2 (distal membrane arm assembly component 2)
- DNAL4 (dynein axonemal light chain 4)
- DOC2B (double C2 domain beta)
- DRD1 (dopamine receptor D1)
- EHMT1 (euchromatic histone lysine methyltransferase 1)
- ENPP1 (ectonucleotide pyrophosphatase/phosphodiesterase 1)
- ERBB2 (erb-b2 receptor tyrosine kinase 2)
- EXTL1 (exostosin like glycosyltransferase 1)
- F8 (coagulation factor VIII)
- FAM149B1 (family with sequence similarity 149 member B1)
- FBXO38 (F-box protein 38)
- FGF5 (fibroblast growth factor 5)
- FLJ42627 (uncharacterized LOC645644)
- FOXC2 (forkhead box C2)
- FUBP1 (far upstream element binding protein 1)
- GNA11 (G protein subunit alpha 11)
- GNAT3 (G protein subunit alpha transducin 3)
- GPATCH1 (G-patch domain containing 1)
- GTPBP3 (GTP binding protein 3, mitochondrial)
- HCN2 (hyperpolarization activated cyclic nucleotide gated potassium and sodium channel 2)
- HDAC6 (histone deacetylase 6)
- HGFAC (HGF activator)
- HLA-DMA (major histocompatibility complex, class II, DM alpha)
- HLA-DRA (major histocompatibility complex, class II, DR alpha)
- HMGCS1 (3-hydroxy-3-methylglutaryl-CoA synthase 1)
- HUS1 (HUS1 checkpoint clamp component)
- IARS2 (isoleucyl-tRNA synthetase 2, mitochondrial)
- IL6ST (interleukin 6 cytokine family signal transducer)
- IMPDH1 (inosine monophosphate dehydrogenase 1)
- INAVA (innate immunity activator)
- JPT2 (Jupiter microtubule associated homolog 2)
- LINC01565 (long independently transcribed non-coding RNA 1565)
- MICALL1 (MICAL like 1)
- NPR2 (natriuretic peptide receptor 2)
- NR2E3 (nuclear receptor subfamily 2 group E member 3)
- NRF1 (nuclear respiratory factor 1)
- POLB (DNA polymerase beta)
- PRPF18 (pre-mRNA processing factor 18)
- PTPRC (protein tyrosine phosphatase receptor type C)
- PVR (PVR cell adhesion molecule)
- RALGDS (ral guanine nucleotide dissociation stimulator)
- RASGRF1 (Ras protein specific guanine nucleotide releasing factor 1)
- RASGRP2 (RAS guanyl releasing protein 2)
- RUVBL1 (RuvB like AAA ATPase 1)
- SH3BP5 (SH3 domain binding protein 5)
- SLC37A4 (solute carrier family 37 member 4)
- SMNDC1 (survival motor neuron domain containing 1)
- SNX13 (sorting nexin 13)
- STXBP1 (syntaxin binding protein 1)
- UBE2C (ubiquitin conjugating enzyme E2 C)
- UBE3C (ubiquitin protein ligase E3C)
- URI1 (URI1 prefoldin like chaperone)
- YJU2 (YJU2 splicing factor homolog)

Set: CPC006 SNGM 6H-as605240-10.0
